Silenced gene: RTRAF
Species: Homo sapiens
Database: CM4AI KOLF21J CRISPRi Gene Perturbation Atlas, Harmonizome

Up-regulated genes (268):
AASS, ABCA10, ABCG8, ABHD13, ABI3BP, ACADS, ACHE, ACSBG2, ADAMTS15, ADIRF, ADRA2B, AKR1C1, ALKAL1, ALPK2, AMOT, ANGPT4, ANKRD13B, AOC2, AOC3, APBB2, AQP7, ARHGEF33, ARMC7, ARRDC2, ARSL,
ART4, ASPN, ATAD3B, AZU1, BARX1, BCDIN3D, BMP6, BPIFB1, BRICD5, BST1, C1orf232, C1QTNF12, C3orf18, C4orf33, C5orf63, CA10, CARMIL3, CASR, CAV2, CCDC191, CCDC25, CCDC39, CCS, CD200R1L, CDC73,
CDH12, CEL, CELA3A, CFAP61, CHRM5, CLCN2, CLIP4, CNTN3, COL16A1, CSTL1, DACT2, DAGLA, DIO2, DMP1, DPEP1, EDN3, EEF1AKMT3, EFCAB9, EFNB1, EIF2S3, EIF4EBP3, ELAVL3, ENAH, ENPP4, ESYT3,
FAM151A, FBP1, FCER1G, FDXACB1, FGF14, FGF2, FGF21, FHL2, FRAS1, FUCA1, FXYD2, GAB3, GAPDHS, GAS1, GCA, GGACT, GOLGA8N, GPT2, GUCA1A, H2AC15, H2BC17, H4C2, HAPLN1, HAPLN2, HCST,
HEPHL1, HIVEP3, HK3, HPS6, HTR2B, HTR3E, IGFBP5, IGFBP6, IL11, IL17RE, IL18R1, IL20RB, IL6, IL6R, INHBE, INO80B, INPP5J, INSC, INSYN1, ITGBL1, JAKMIP3, KBTBD7, KCNE5, KCNJ12, KCNJ2,
KLB, KLHDC1, L1CAM, LAMA4, LSMEM2, MAB21L3, MAFA, MAGIX, MAMSTR, MAPRE3, MEI1, MEIS1, METTL24, MEX3D, MFSD1, MINAR2, MINDY4, MROH8, MSANTD4, MT1M, MYCT1, MYH7B, MYO7A, MYOZ2, MYPN,
NCEH1, NFE2, NKAIN4, NLRP1, NPY, NR1D1, NR1I3, NRGN, NTRK2, NUP155, OR2AG2, OR2F1, OVGP1, OXER1, P2RX7, PARP12, PCDHA3, PCDHA6, PCDHGA6, PEAR1, PENK, PEX11A, PGAM2, PGAP3, PIWIL2,
PLA2G5, PLIN4, POLA1, POMGNT2, PRDM6, PRLR, PSAT1, PWWP3B, QKI, RAB27B, RADX, REM2, RET, RGS14, RIMKLA, RNF43, RNFT1, RPH3A, RTBDN, SACK1G, SCARF1, SCGN, SCN5A, SCUBE1, SFR1,
SH2D5, SLC17A6, SLC34A2, SLC5A10, SLC7A3, SMIM18, SMIM7, SND1, SOX10, SPARCL1, SPDYE16, STAMBP, STAR, STC2, STK31, STK32A, STX19, SYPL2, TAFA3, TBC1D31, TCEAL5, TCP11L2, TCTA, TENT5B, TGFBI,
TIGD6, TIPARP, TLE6, TM6SF2, TMCC3, TMED9, TMEM221, TMEM236, TMOD4, TMPRSS7, TNFRSF11B, TNN, TOE1, TOGARAM2, TP53BP1, TPP2, TRAM1L1, TRIM15, TRIM34, TRIM39, TRPC3, TSPEAR, TTC21B, TTLL11, UBE2L5,
UNC5A, VIL1, VWA7, WDR48, WDR5, XYLB, YPEL4, ZEB2, ZGLP1, ZNF19, ZNF263, ZNF407, ZNF425, ZNF497, ZNF557, ZNF704, ZNF792, ZPBP
